MX2
Homo sapiens, Harmonizome dataset LINCS L1000 CMAP CRISPR Knockout Consensus Signatures

MX dynamin-like GTPase 2. The protein encoded by this gene has a nuclear and a cytoplasmic form and is a member of both the dynamin family and the family of large GTPases. The nuclear form is localized in a granular pattern in the heterochromatin region beneath the nuclear envelope. A nuclear localization signal (NLS) is present at the amino terminal end of the nuclear form but is lacking in the cytoplasmic form due to use of an alternate translation start codon. This protein is upregulated by interferon-alpha but does not contain the antiviral activity of a similar myxovirus resistance protein 1. [provided by RefSeq, Jul 2008] (NCBI Entrez Gene Database, 4600)

Link: https://ncbi.nlm.nih.gov/gene/4600
Set type: gene perturbation
Association: gene-gene associations by differential expression of gene A following perturbation of gene B
Measurement: gene expression by L1000 assay

Increased expression (249):
RGS5, CXCL13, HSPB8, NEAT1, ALDH1A1, MAGEA3, COL15A1, CHGB, GULP1, MTUS1, MAGEA12, CYP26B1, XIC, TLR4, CST1, CTSC, F13A1, GOLGA8A, DDX21, LUM, MAFB, ASPN, ASAP1, MAN2A1, SYT1,
ATP6V1D, FABP4, WDR7, EPB41L3, BMP4, SERPINA1, TFRC, EIF2S3, DNAJA3, KLF6, EEF1A2, AMIGO2, CAV2, IL32, SERPINB9, RBMS1, SRSF5, SELENOP, FOXO1, HOPX, VCL, LMO2, GBP2, CA2, OLFM1,
BCL6, P2RY14, PRNP, ANOS1, PTPRM, TFF3, AKAP8, CAV1, CCNA2, TBX3, DMTF1, SLC38A2, CALD1, ZNF83, PNN, PBX1, CXCL9, FLT1, CTTN, BEX1, NPM1, NMD3, RPL10, KRT18, MCL1,
ZBTB35, L1CAM, MITF, PLCB4, SAMD4A, SLC39A6, SERPING1, CD14, HHEX, GIMAP4, SLC35G2, MTCL1, CD99, FILIP1L, SPARCL1, MFAP5, CLU, SPRR3, PTGER3, DIO2, PTCH1, GRB14, SIAH2, PCMTD2, ENPP2,
MAGEA1, SRSF1, CLEC2B, CITED2, PLA2G2A, NCK1, HACD3, IRF8, TMPRSS11E, LRRFIP1, LDB2, CD163, ME2, TNS3, GZMA, PALLD, IGF2BP3, SCD5, CXADR, RUFY2, GTF2H2B, TNNC1, GUSBP3, EMCN, MSX1,
NRCAM, CADM1, SULT1C2, PHACTR2, TMEM230, DLG1, RBM5, CD93, TGM2, MAP3K7CL, PSAP, CSAD, MAPKAPK2, HNRNPA1, CDH5, CAMK2N1, LPP, FNDC3B, HSPA4, USP9X, UBXN7, DICER1, RASA4, DST, CD36,
ATP6V1C1, SLC30A1, CXCL10, FN1, EIF5, EDNRB, VAMP1, RARRES2, TCIM, FGFR1, MERTK, MYBPC1, ERAP2, S100P, FHL1, PEG3, AKR1B10, ADH1B, RPS26, DKK2, SOX4, HSPD1, EGR2, COL5A2, CDIPT,
CSF1R, MIR22HG, EZR, GDE1, ITGA6, SEMA6A, TAF1D, CLIP1, PITX1, FOXF1, RUFY3, HAPLN1, GZMB, PLN, MYL2, NR1H3, LYZ, NPL, SLC25A37, CST4, RREB1, SERPINB4, MCM2, PTK2, RNF128,
EHD3, TFEC, CHAC1, BANK1, LDLR, VWF, ITIH5, SLC16A1, HOXB6, NPY1R, FIS1, HTR2B, MSL1, RAPGEF4, ADAM28, ADAMDEC1, GCH1, RGS13, RSRP1, ARHGEF3, SMC1A, RHOA, MLXIP, RBBP7, GM2A,
PSAT1, ZFAND5, AMPH, CAVIN2, PNISR, CASK, FRY, PDAP1, STOM, PODXL, STX7, ABCF2, HPGD, HSP90AA1, PPL, STK39, CLDN1, PKD1P1, RAB1A, APOLD1, EGFR, PSMA3, RNF130, TFF1

Decreased expression (248):
LCN2, HTRA1, CYP1B1, LTF, TPSAB1, VTCN1, FAM171A1, ANPEP, TSPYL5, MYB, AQP3, IRX5, ADD3, KRT5, CD9, CHI3L1, DPEP1, KRT14, CA12, IFITM2, PUF60, COCH, TUBA4A, KRT15, CLDN3,
ENC1, ELN, ALCAM, PENK, CDC42EP3, ZBTB18, OLFM4, ARHGAP22, MDK, IPO13, P4HA1, GFAP, ICAM2, MLF1, SERPINE2, APOD, CASP10, PRG2, DEGS1, BASP1, IDH2, IGFBP2, GALC, PRPF4, XPNPEP1,
UBE2L6, SCG5, AOC1, CHP1, AEBP1, SSBP2, ALOX5, SLC25A14, LGALS1, DCXR, EFHC2, RPS4Y1, COL9A2, GABRP, RPA3, BCAT2, CEP15, IFI6, MX1, PDLIM4, PHGDH, MARCKSL1, PDGFRA, WNT5B, EIF1AY,
DHCR24, FOXJ1, DIPK1A, IGLL1, PHACTR1, SIK1, PTK2B, IFITM1, SRPX, RTN3, INHBA, FST, CRELD2, SMYD3, KDELR2, STK26, NINJ2, DACH1, IFI44, EPHB2, H1-0, EFNB2, SPRED2, PLEKHB1, FOS,
TLK2, CYBA, NPC2, CTSD, GNG7, GLOD4, SRGN, CORO2B, CNP, NSL1, TFDP2, PITX3, COMP, TGFBI, HAS1, NBL1, BPI, PTP4A2, MAD1L1, CYBRD1, FCGBP, EYA1, PRKCA, CEBPD, HLA-DQA1,
IFIT5, KDM5D, RNF43, PIGR, ENG, RUBCNL, CSGALNACT1, CRABP2, PTN, TOB1, CSTA, ARL4C, DLGAP4, BIN1, PCSK1N, APOBEC3G, WFDC2, ODC1, CEMIP, FOLR1, SORBS2, CD7, AK1, SLC5A6, TSPO,
KLK5, SOX9, BCL7B, LDOC1, PLPPR1, CD74, PTMS, PPP1R3C, DENND2B, PTPRD, CEACAM8, PTGS2, HSPA2, GLS, ACVR2A, FAM107A, SIX2, KAZN, SGMS1, LGALS13, CCN5, EREG, MAMLD1, DEFA6, BAIAP2,
SOX10, BBOX1, EYA2, IFITM3, TEX30, PRUNE2, IRF2BP1, CYP51A1, ZDHHC4, GADD45A, EPX, CRLF1, TIPRL, CCNF, UCHL1, UROS, TMC5, YKT6, CD300A, SDC1, NSMF, GPR88, CNPY3, ITGA8, GPN1,
ALDH3B1, PROM1, TUBA1A, TARP, ZNF274, DCK, MXRA7, METRN, FOLR3, FTH1, PXMP4, FABP1, LGALS3, SUPV3L1, SSX2IP, VCAM1, SQLE, MRPL12, G3BP1, LGALS9, SLC22A17, TIMM22, CTNND1, INAVA, ARMCX6,
ACAT2, CCNB2, PTGES, DDX3Y, OAT, UBE2C, ARMCX1, DGKD, GOLPH3L, BST1, TSNAX, PCP4, TECR, SCN3A, FLOT2, SIGIRR, DNMBP, FKBP9, H2AX, COA3, RARA, VAV3, NOTCH1
